CLDN15
Homo sapiens, Harmonizome dataset CM4AI KOLF21J CRISPRi Gene Perturbation Atlas

claudin 15. This gene encodes a member of the claudin family. Claudins are integral membrane proteins and components of tight junction strands. Tight junction strands serve as a physical barrier to prevent solutes and water from passing freely through the paracellular space between epithelial or endothelial cell sheets, and also play critical roles in maintaining cell polarity and signal transductions. Alternatively spliced transcript variants encoding the same protein have been found for this gene. [provided by RefSeq, Jun 2010] (NCBI Entrez Gene Database, 24146)

Set type: gene perturbation
Association: gene-gene perturbation associations by differential expression of gene A following perturbation of gene B
Measurement: gene expression by RNA-seq

Increased expression (242):
CD1C, KCNJ2, SYCP3, GFAP, ASB17, GABRA6, TAS2R1, GCKR, THRSP, TNFRSF9, PTGER3, CCL5, CLEC19A, SPINK4, BTC, FABP1, PCDHB8, ZNF467, SSTR1, NCF1, TOMM20L, UPB1, MYBPC1, SPNS2, SOWAHB,
KIAA1755, FGF7, CYP17A1, PODN, KRTAP13-4, RDH10, DCST1, ASCL1, NLRP6, NLRP5, ZNF804B, FAM9B, S100A1, TMEM121, SPINK14, AVP, C21orf140, AIPL1, RNF39, ITIH6, HIC1, GPAT2, ANPEP, CSNK2A2IP, RSPH4A,
CYP2C9, FOXC1, DDIAS, ABCA8, GATA2, GDF7, PABPC1L2B, VCX3A, LRRC3C, FMOD, DNAAF1, CIMAP2, LY6S, SMIM35, LHFPL7, LY6L, DUSP29, RTL5, PLAAT4, STING1, ELFN2, CACNG2, GSC, TSHB, MYO7B,
TXLNB, CLEC12A, ARID3C, FGD2, USP26, AKR7L, OR52H1, IGFL2, RNF17, PLVAP, PRR18, CREB3L3, GDF10, POLR2J2, VIT, CFAP99, PCDHA7, GRXCR1, SLC22A11, SLC22A16, SPAM1, ESAM, UGT2B17, WFDC1, POU2AF1,
RSPH10B, ENTPD1, BAHCC1, FOXE3, LMOD3, ALOXE3, BPIFB1, WDR48, CPSF4L, HS3ST6, PCDHGB1, EBF2, GAL3ST2, LRRC46, NOG, CSTA, GRK1, KCNS1, TEKT2, PDZRN4, HLA-G, GPRC6A, MGP, ADAM18, CXorf58,
CNGB1, SRD5A2, FCER1A, SLC36A2, NYX, ALDH3A1, CLEC1A, PRDM9, CFAP61, CRYBA1, ITGAM, SOSTDC1, UBXN10, CISH, PSG3, PRAC1, GOLGA8N, FEZF2, PPY, TRIM29, PF4V1, OR51Q1, ACKR3, PTGDR, NELL1,
ACKR2, MC5R, TBC1D21, CETP, RERGL, STOML3, PLA2G4D, FGF16, KCNJ15, SHISA3, ALLC, VTCN1, ACTR3C, PSD4, ANXA9, HIGD1B, ZNF547, TTC29, TMEM176B, CFAP418, DBNL, BICRAL, SCRN1, PPP1R42, ACP5,
PIK3C2B, ADAMTS20, USP51, DDAH1, SPAG9, CAPRIN1, C2orf66, SLC49A3, MYBBP1A, MAEA, ALS2, RHOH, ABHD13, H4C8, PPARG, PRB2, KLK6, PCBP3, AANAT, SEPTIN7, TSPYL5, GTF2F2, LRP4, SCNN1D, PEX5L,
CLUH, EIF4EBP2, CACNB4, THG1L, ECEL1, POU2F3, CDH6, PCDHA1, ZFP36, CLDN23, BMX, GEMIN5, RMI2, ZDHHC9, CBX2, PKIA, FAM234B, NIBAN2, CEP76, UBE2J1, CCR10, TMEFF1, UMAD1, CEP20, ESYT1,
STAG3, LGALS8, AP4B1, CPNE1, MRPL28, HNRNPUL2, PNCK, COX15, ZNF814, INTS7, ARID5B, DPYD, NEK7, MAP10, FRS2, EIF2AK3, TRMO

Decreased expression (131):
- HLA-DQB1 (major histocompatibility complex, class II, DQ beta 1)
- LRP10 (LDL receptor related protein 10)
- BTBD19 (BTB domain containing 19)
- CHRNA9 (cholinergic receptor nicotinic alpha 9 subunit)
- PLIN5 (perilipin 5)
- ZNF57 (zinc finger protein 57)
- FBP2 (fructose-bisphosphatase 2)
- GLRX5 (glutaredoxin 5)
- AKAP6 (A-kinase anchoring protein 6)
- LIPT2-AS1 (LIPT2 antisense RNA 1)
- RGS16 (regulator of G protein signaling 16)
- DNAH7 (dynein axonemal heavy chain 7)
- CYP2C8 (cytochrome P450 family 2 subfamily C member 8)
- KCNRG (potassium channel regulator)
- TMEM45B (transmembrane protein 45B)
- LOC107986837 (uncharacterized LOC107986837)
- SP100 (SP100 nuclear body protein)
- MYBPHL (myosin binding protein H like)
- RGPD1 (RANBP2 like and GRIP domain containing 1)
- CRIP1 (cysteine rich protein 1)
- TGFB3 (transforming growth factor beta 3)
- GPR20 (G protein-coupled receptor 20)
- KCNJ8 (potassium inwardly rectifying channel subfamily J member 8)
- TIE1 (tyrosine kinase with immunoglobulin like and EGF like domains 1)
- EBI3 (Epstein-Barr virus induced 3)
- DCST2 (DC-STAMP domain containing 2)
- DNAJC5G (DnaJ heat shock protein family (Hsp40) member C5 gamma)
- ICAM4 (intercellular adhesion molecule 4 (Landsteiner-Wiener blood group))
- SLC2A2 (solute carrier family 2 member 2)
- GET4 (guided entry of tail-anchored proteins factor 4)
- RBM24 (RNA binding motif protein 24)
- RELN (reelin)
- SPMIP3 (sperm microtubule inner protein 3)
- MAGEL2 (MAGE family member L2)
- XK (X-linked Kx blood group antigen, Kell and VPS13A binding protein)
- CNR2 (cannabinoid receptor 2)
- ATP5MGL (ATP synthase membrane subunit g like)
- CCDC170 (coiled-coil domain containing 170)
- GOLGA6B (golgin A6 family member B)
- KLF4 (KLF transcription factor 4)
- DUSP9 (dual specificity phosphatase 9)
- ANKRD52 (ankyrin repeat domain 52)
- ARL6IP6 (ARF like GTPase 6 interacting protein 6)
- FAM107B (family with sequence similarity 107 member B)
- BCL6B (BCL6B transcription repressor)
- BCL2L12 (BCL2 like 12)
- ELOC (elongin C)
- SHANK1 (SH3 and multiple ankyrin repeat domains 1)
- FBN2 (fibrillin 2)
- VBP1 (VHL binding protein 1)
- TNFSF13B (TNF superfamily member 13b)
- TRAPPC3 (trafficking protein particle complex subunit 3)
- PCBP4 (poly(rC) binding protein 4)
- FBXO32 (F-box protein 32)
- PPP2CA (protein phosphatase 2 catalytic subunit alpha)
- GLYCTK (glycerate kinase)
- SPMIP8 (sperm microtubule inner protein 8)
- CHD5 (chromodomain helicase DNA binding protein 5)
- KCNK7 (potassium two pore domain channel subfamily K member 7)
- GNG3 (G protein subunit gamma 3)
- SLC10A1 (solute carrier family 10 member 1)
- ASPHD1 (aspartate beta-hydroxylase domain containing 1)
- SLC25A15 (solute carrier family 25 member 15)
- TLE5 (TLE family member 5, transcriptional modulator)
- SPTY2D1 (SPT2 chromatin protein domain containing 1)
- PPP1R11 (protein phosphatase 1 regulatory inhibitor subunit 11)
- RP1L1 (RP1 like 1)
- CHL1 (cell adhesion molecule L1 like)
- DPAGT1 (dolichyl-phosphate N-acetylglucosaminephosphotransferase 1)
- MPC2 (mitochondrial pyruvate carrier 2)
- WDR1 (WD repeat domain 1)
- PSMC5 (proteasome 26S subunit, ATPase 5)
- NAA80 (N-alpha-acetyltransferase 80, NatH catalytic subunit)
- SRSF6 (serine and arginine rich splicing factor 6)
- CCDC74B (coiled-coil domain containing 74B)
- HDAC6 (histone deacetylase 6)
- ZNF500 (zinc finger protein 500)
- ARMC1 (armadillo repeat containing 1)
- RPP30 (ribonuclease P/MRP subunit p30)
- GRIN2C (glutamate ionotropic receptor NMDA type subunit 2C)
- CBLIF (cobalamin binding intrinsic factor)
- KMT5A (lysine methyltransferase 5A)
- STBD1 (starch binding domain 1)
- STK26 (serine/threonine kinase 26)
- GABRG3 (gamma-aminobutyric acid type A receptor subunit gamma3)
- MICAL2 (microtubule associated monooxygenase, calponin and LIM domain containing 2)
- ZBTB8B (zinc finger and BTB domain containing 8B)
- FAM241A (family with sequence similarity 241 member A)
- PHLDA2 (pleckstrin homology like domain family A member 2)
- PLAC8L1 (PLAC8 like 1)
- CD82 (CD82 molecule)
- CBLL1 (Cbl proto-oncogene like 1)
- RAPGEFL1 (Rap guanine nucleotide exchange factor like 1)
- ZNF594 (zinc finger protein 594)
- FABP6 (fatty acid binding protein 6)
- NPL (N-acetylneuraminate pyruvate lyase)
- RGN (regucalcin)
- MRS2 (magnesium transporter MRS2)
- TSR2 (TSR2 ribosome maturation factor)
- VPS35 (VPS35 retromer complex component)
- ZNF736 (zinc finger protein 736)
- ZNF652 (zinc finger protein 652)
- MANEAL (mannosidase endo-alpha like)
- DUSP7 (dual specificity phosphatase 7)
- LBH (LBH regulator of Wnt signaling pathway)
- MADCAM1 (mucosal vascular addressin cell adhesion molecule 1)
- APEH (acylaminoacyl-peptide hydrolase)
- TTI2 (TELO2 interacting protein 2)
- FAU (FAU ubiquitin like and ribosomal protein S30 fusion)
- ABHD4 (abhydrolase domain containing 4, N-acyl phospholipase B)
- MTERF2 (mitochondrial transcription termination factor 2)
- ARL1 (ARF like GTPase 1)
- GIT2 (GIT ArfGAP 2)
- FASTKD2 (FASTK mitochondrial RNA regulator 2)
- VAMP7 (vesicle associated membrane protein 7)
- GSTO2 (glutathione S-transferase omega 2)
- ZNF214 (zinc finger protein 214)
- PACRG (parkin coregulated)
- SYT15B (synaptotagmin 15B)
- MCOLN3 (mucolipin TRP cation channel 3)
- CD300A (CD300a molecule)
- TBX15 (T-box transcription factor 15)
- C12orf75 (chromosome 12 open reading frame 75)
- RBM12B (RNA binding motif protein 12B)
- CHDH (choline dehydrogenase)
- LAMTOR1 (late endosomal/lysosomal adaptor, MAPK and MTOR activator 1)
- NSUN3 (NOP2/Sun RNA methyltransferase 3)
- ARHGAP10 (Rho GTPase activating protein 10)
- KCTD6 (potassium channel tetramerization domain containing 6)
- SMIM15 (small integral membrane protein 15)
- MRPS33 (mitochondrial ribosomal protein S33)
